Organism: Homo sapiens
Source: Enrichr library LINCS L1000 Chem Pert
Set type: genes differentially expressed after treatment with a drug or compound
Resource: https://clue.io/

Up-regulated or higher (35):
ACSBG1 AHCYL2 AKAP13 AKT1 ARHGAP12 ARHGAP19 BDH2 COPS7B COPS8 COX7A2 CTNNAL1 DPYSL4 DTNA HESX1 IFRD1 IL6ST KCNK5 KLHL26 LGR5 MAP2K2 MEIS3P1 MPP3 MT1G MTMR7 NAV2
NBR1 NCR3 NRP1 PARM1 PGAM1 PPP1CA PRKCI SESN1 WWC2 ZKSCAN4

Down-regulated or lower (47):
- CEACAM5 (CEA cell adhesion molecule 5)
- ATP6V0A2 (ATPase H+ transporting V0 subunit a2)
- DYNC2LI1 (dynein cytoplasmic 2 light intermediate chain 1)
- PMP22 (peripheral myelin protein 22)
- RRP8 (ribosomal RNA processing 8)
- APOD (apolipoprotein D)
- PMPCA (peptidase, mitochondrial processing subunit alpha)
- ITGB3 (integrin subunit beta 3)
- AP1M2 (adaptor related protein complex 1 subunit mu 2)
- CHST3 (carbohydrate sulfotransferase 3)
- GLRA3 (glycine receptor alpha 3)
- NR2F6 (nuclear receptor subfamily 2 group F member 6)
- ABCA2 (ATP binding cassette subfamily A member 2)
- LAMA3 (laminin subunit alpha 3)
- CTNND1 (catenin delta 1)
- CACNG4 (calcium voltage-gated channel auxiliary subunit gamma 4)
- ST3GAL6 (ST3 beta-galactoside alpha-2,3-sialyltransferase 6)
- CCDC25 (coiled-coil domain containing 25)
- GREM2 (gremlin 2, DAN family BMP antagonist)
- BCKDK (branched chain keto acid dehydrogenase kinase)
- CEP135 (centrosomal protein 135)
- PNLIPRP2 (pancreatic lipase related protein 2 (gene/pseudogene))
- CEACAM6 (CEA cell adhesion molecule 6)
- CXXC1 (CXXC finger protein 1)
- ZNF862 (zinc finger protein 862)
- BCL10 (BCL10 immune signaling adaptor)
- CACNG5 (calcium voltage-gated channel auxiliary subunit gamma 5)
- GP2 (glycoprotein 2)
- NTRK2 (neurotrophic receptor tyrosine kinase 2)
- BRCA2 (BRCA2 DNA repair associated)
- ASH1L (ASH1 like histone lysine methyltransferase)
- CNTNAP1 (contactin associated protein 1)
- RARB (retinoic acid receptor beta)
- BTF3 (basic transcription factor 3)
- ATRX (ATRX chromatin remodeler)
- FLT3 (fms related receptor tyrosine kinase 3)
- CHKB (choline kinase beta)
- APOC4 (apolipoprotein C4)
- ADSL (adenylosuccinate lyase)
- ASGR2 (asialoglycoprotein receptor 2)
- CCHCR1 (coiled-coil alpha-helical rod protein 1)
- RAB27A (RAB27A, member RAS oncogene family)
- CYB561D2 (cytochrome b561 family member D2)
- ZNF91 (zinc finger protein 91)
- NPBWR2 (neuropeptides B and W receptor 2)
- HOOK1 (hook microtubule tethering protein 1)
- CHKA (choline kinase alpha)

Gene list: CPC016 ASC 24H-isotretinoin-10.0
